Organism: Homo sapiens
Source: KnockTF
Method: differential expression after knockdown or knockout of a transcription factor or cofactor; direction is not given

Most changed genes, in the source's order (500):
STAB2, ESR1, LAMA2, CNDP1, B3GAT1, ATP6V1G2, NRXN3, MUC17, CHIT1, GEM, IGFBP5, DPYSL5, ARNT2, UBASH3B, PKHD1L1, CALY, ARSI, OR13A1, PI15, PI16, STK32A, CYP46A1, STYK1, CTSE, EPB41L4A,
OSBPL1A, CHRFAM7A, SPAG17, DNAH12, JAML, CREB3L3, HAL, TMEM132B, PCDH7, LOC100130950, EPHB2, TBX15, ISM2, CLU, LGI1, HOXD3, CHRNA3, CTTNBP2, HSPB8, BOLL, COBLL1, LIAT1, ZFP28, IL7R, KLF12,
TNS3, FLI1, SCNN1B, DUOXA1, KRT78, RNF112, MEGF11, CPM, FREM2, DIP2C, CELA2B, RARRES1, TNC, BMP7, NRCAM, CD200R1, RAET1K, PDE1C, SERPINE1, LSP1, EPS8, ZMYND12, KCNQ2, RASGRF2, DPYSL3,
TNFSF12-TNFSF13, TMEM176A, AMBN, AGBL4, MBP, NLRC5, LYNX1, SHE, NBEA, GPR19, PROM2, PROC, INPP4B, CD244, ZMYND15, NAALADL2, ARC, GALR2, INMT, HTR7P1, CRIP3, GPR20, GABRA4, ARHGAP40, JCAD,
S1PR3, PAX5, ADH1B, CYP17A1, GCNT1, CRIP1, ABCG2, F13A1, ERMN, ALOX15, CCDC149, CD274, DENND2A, FAM111B, ZIC4, BARX1, ZNF385D, UNC5D, WBP2NL, SLC35F1, CCKBR, SYS1-DBNDD2, GBP3, FREY1, TMEM220,
SELL, PSORS1C1, EPSTI1, GATA4, RPL31P11, NPNT, HHIPL2, SAG, RGL1, F2RL1, MOG, ARHGEF33, NEFL, CFAP299, CTRC, RGL4, CD300C, CD6, CELA2A, CHST8, LTF, MTUS1, CCL25, CLSTN2, GADD45B,
PDCL2, LINC03040, LY6G6C, DGKG, DNAH7, ATP13A4, HCK, RND3, SLC2A6, PLXDC1, NELL1, PJVK, FHL1, LOX, ADAMTS1, ACAN, GRIN3A, GPR137B, APOC2, DDO, PRSS22, CRYAB, RAMP1, OSGIN1, SELPLG,
ABCA4, MMP28, H1-6, EID3, BCHE, CD36, GPR156, OR2C3, FCGR3A, CD200R1L, FAM180A, PRPS1L1, PXDNL, LFNG, SPDYA, P2RX2, PMEPA1, UPP1, TYROBP, TF, G0S2, ANOS1, HHAT, MSH4, SIDT1,
TIMP3, CHADL, RFX4, B4GALT6, PARVG, SYCP3, GREB1L, SHROOM2, IFIT5, PLAAT5, MN1, LRRC15, SRL, LOC100128164, BMAL2, DNAAF8, TRIM26, ABTB2, CRHR1, ALDH1L2, CYTH4, ASPG, CRIP2, IGSF22, NMRAL2P,
RASSF2, HCP5, TPD52, SLC4A9, SAMD11, AMZ1, TCN1, KRTAP5-1, PGBD3, PRKACG, S100A14, ART3, ACOT2, IQCF3, IHO1, FOSL2, IL1RN, PSG9, PLPP2, SLX1B, CMKLR1, VPREB3, NEDD9, OTOF, MUC5B,
SLC47A1, C1QL2, CD300LG, PARM1, BACE2, LILRB4, LRRC10B, SIGLEC6, PLAC1, TNFRSF4, CC2D2A, CHI3L2, LRP2, XIRP1, PLD5, XKR9, LAMA4, CDK15, REPS2, SFTPB, CACNB4, SULT1A4, VASH2, INHBE, PRSS2,
CEP170P1, OR1D2, ARG2, DCLK1, ZNF185, KIAA1755, IGDCC3, TMEM132C, ELAVL3, HTRA3, HPCAL4, ME3, LENEP, GRAMD2A, IKZF2, SPINK4, TSSK2, MPO, IL5RA, CBLN1, CGB3, CRX, CACNA1B, LOC388942, BATF,
AFP, KRTAP17-1, KRT42P, HBD, IGF2, DAGLA, LAMC2, IP6K3, ASS1, PLA2G4C, SIGLEC5, H4C5, ZNF532, PLCB4, NECAB2, DNAH6, C16orf89, ZBTB8A, C1orf87, TTC16, DIO2, PLXNA4, NPY6RP, RBP3, TKTL1,
KRT17, CDC42EP5, LRRN1, GNAT2, HUS1B, CTSO, GGT6, CTNND2, PRODH, SLC13A5, TRIM6-TRIM34, EVC, DRC11, KLK5, CDKL1, RARRES2, TRIM9, PPP1R3C, SACK1C, RFPL1, NPAS3, SLC22A1, CCN6, MYRIP, H1-3,
TANC1, SLC4A4, GNLY, PROK1, AUTS2, DCLK3, KIF5C, CELP, RBM44, GJA4, TAFA2, CCDC80, MSLN, PCSK1, KLHL25, SLC16A10, SPAG8, SLC22A11, RAG2, TSHZ3, LY6G6F, FHOD3, NRG2, EYS, ETS1,
ASB15, NTN3, NID1, KCNS1, NLRP7, KLK8, GATA3, CGREF1, H2BC20P, OCA2, FAM78B, SUSD2, ZNF365, IL17RD, LY96, GCNT3, CCDC68, SYDE1, CSGALNACT1, FGD2, SLC38A3, GCKR, DMKN, S1PR1, MUC20,
ARHGAP31, LY75, CEBPE, JAG1, RRN3P2, PRMT8, KCNJ2, TCP11, SOX9, USHBP1, CATSPERB, FST, DSG1, ANGPTL2, PAQR5, LPAR6, ADAMTS17, ARK2C, CORIN, SYT8, SH3RF2, PLPP3, OXER1, FRZB, GABRG1,
HDX, VAT1L, DNAJB7, SH2D4B, CD300LB, GRM8, CXCR2, EPHA10, PRELP, ATL1, ZDBF2, LTA, PKD1L3, PHGDH, TMEM59L, SIGLEC10, MYT1, TP53I11, FRMD3, CTH, ZNF486, FGF22, NPM2, HMCN1, CD44,
FAM178B, SYN1, FGD3, OVGP1, FERMT1, TEDDM1, MYH3, TNFSF10, CTSW, NCAN, TNS4, RAP1GAP2, SPARCL1, GRM2, GJB3, ATP10D, SEMA3G, ATF5, KCNV2, FER1L4, RNF222, FRAS1, GNG4, SYT11, RSPH6A,
CELF5, POU4F3, SERPIND1, CD48, BAAT, GLRA3, TAGAP, RXFP1, CD163, ULBP1, ARHGDIG, RGS20, ATXN1, MSR1, MYOM2, YWHAH-AS1, CFAP96, ETNK2, FMOD, CAPN11, HEG1, SNORA8, OR10K1, CLEC3B, KLK3

Perturbed factor: NFATC1 (DataSet_02_22)
